Gene set: BRD-K56196992_-666_MCF7_24.0_h_10.0_um
Species: Homo sapiens
Database: Harmonizome dataset LINCS L1000 CMAP Signatures of Differentially Expressed Genes for Small Molecules
Set type: small molecule perturbation
Association: gene-small molecule associations by differential expression of gene following small molecule perturbation
Measurement: gene expression by L1000 assay

Increased expression (158):
1060P11.3, ADAM19, ADGRE5, ADGRG6, AKAP12, AKR1C3, ALDOC, AMIGO2, ANXA4, AREG, AVPI1, BLVRA, BTG1, CA2, CAPN2, CAV1, CAV2, CCL5, CD55, CEBPA, CEMIP2, CFD, CKB, CLC, CLIC3,
CLIC5, COL1A1, COL1A2, COL5A2, CTSB, CTSL, CTSV, CYRIA, DAPK1, DDIT4, DPYSL3, DUOX2, DUSP1, EGLN3, ENAH, EPAS1, EPHX1, ETS2, F2RL1, FADS1, FAM13A, FDX1, FN1, FOXO4, FTH1,
FXYD6, FYN, FZD5, GABBR1, GALC, GATA6, GLRX, GM2A, GNS, GPR137B, GSTA1, GSTA4, GULP1, HBB, HECA, HEPH, HMOX1, HSD17B6, HSPA6, ID1, ID4, IDO1, IFI27, IGFBP3, IL32,
ISG15, ISG20, JAG1, KCNK3, KLF10, LBH, LDHB, LDLR, LIPA, LOXL2, LYZ, MAOA, MAP1LC3B, MARCKSL1, MFAP5, MICAL2, MME, MOSPD1, MS4A3, MTMR11, MTSS1, MXRA7, NCAM1, NTS, OLFM4,
PAM, PCSK1N, PDGFRA, PDP1, PEG3, PLAU, PLIN2, PLPP1, PLS1, PPBP, PRG2, PRUNE2, PYGL, QPCT, RAB29, RASL11B, RBP1, REEP1, RGS2, RIMS3, RNASE2, RNF128, RRAS, S100A10, S100A4,
S100P, SAT1, SCGB2A1, SCPEP1, SERINC5, SERPINB9, SERPINE2, SERPINI1, SFRP4, SGK1, SKAP2, SLC24A3, SLC2A3, SNAI2, SOX4, SST, STAR, STC1, STON1, SYT1, TCEAL2, TM4SF20, TMEM158, TMSB15A, TSPAN5,
TUFT1, TXNIP, UCHL1, VAMP1, VCAN, VIM, XIST, YPEL5

Decreased expression (88):
ADISSP AMDHD2 ANP32B ATF5 AURKA BCLAF1 BDH1 BIRC5 CCDC85B CCL19 CCNA2 CCND1 CDC25A CLU CRCT1 CSK DDX3Y DKC1 DPH2 EIF1AY ESPL1 FEN1 GATA3 GINS1 GINS2
GRWD1 GUCY1A1 HSD17B10 ICAM3 IFRD2 IL17RB IL1RN IPO4 IRAK1 KDM5D KRT15 KRT6B LIG1 LTF MAB21L1 MAD2L1 MCM3 MCM4 MCM5 MREG MRPL12 MRPS30 MYCBP NAT1 NAT10
NFIB NME1 NOLC1 NOP16 NOP56 NUP88 OXTR PAICS PARP2 PCNA PITX1 PLK1 PPIF PPIH PRMT1 PSMG1 RAB5C RELN RFC2 RGS5 RNASEH2A RNF167 RPA3 RPS4Y1 SLC35B1
SNRPB SPDEF SPRR1A SRM SUMO3 SUV39H1 TACC3 TACSTD2 TP53 TRIP13 UBE2C UBE2S XBP1
